# NFIA_Deficiency_GDS2775_639_mouse_Embryonic brains (at E18)

Organism: Mus musculus (genes given as human orthologs)
Source: Harmonizome dataset GEO Signatures of Differentially Expressed Genes for Gene Perturbations
Set type: gene perturbation
Association: gene-gene associations by differential expression of gene A following perturbation of gene B
Measurement: gene expression by microarray

Increased expression (256):
AARS1 ABCA4 ABCC2 ABCE1 ABHD14A ACADM ACKR5 ACSL4 ACTA1 ADIPOQ ADPGK AP1B1 AP5S1 APC APCDD1 APOD AREG ARFGEF1 ARHGAP5 ARHGEF1 ARIH1 ARNT2 ARRB1 ATRX BMP10
BMP7 C1QA CAMK2D CAPZB CCDC90B CD3D CD3E CD40 CDC6 CDH10 CDH5 CDK16 CDS2 CETN2 CHAF1A CHD8 CKS2 CLPB COL1A1 COL4A5 COL5A2 COQ9 CR1L CSF1R CSHL1
CSN2 CTTN CUL1 DAB2IP DCN DDX54 DNAJC15 DPYSL3 DRC5 DYNLL2 EBF2 EGR2 EIF2B5 EIF2S3 ELAVL1 ENC1 EOMES EPC1 ERGIC1 ERP44 FANCC FEM1B FES FGF13 FNTA
FRAT2 FSHB FZD1 GABARAPL1 GABRA3 GABRB3 GALC GAPDHS GBE1 GLO1 GNAI2 GNAZ GNPTAB GOSR1 GSPT1 H2BC11 HAUS3 HGSNAT HIP1R HMBS HNF1A HOXA4 HOXA5 HS3ST1 HSD17B10
ICAM2 IDH3A IFT20 IL1RN IL2RG ITGB1 JPT1 JUP KCNA1 KCNA6 KCNJ4 KCNMA1 KCTD12 KIF1A KIF5C KLF6 KLHL27 LAMA5 LGALS1 LIMCH1 LMNB1 LSM8 LSP1 LYSMD1 MAF
MAFF MDK MED11 MED28 MEIG1 MEST MET MGAT3 MMP17 MMP8 MRPL44 MRPL48 MRPS25 MS4A2 MSLN MSTN MUSK MYBL1 MYBPH MYC MYO1E MYO7A NAB2 NAV1 NDE1
NDUFA12 NDUFA3 NEFL NEUROG2 NID2 NKX6-2 NSMF OCIAD1 OTC OTUD6B OXNAD1 PAIP2B PARP8 PAX2 PER3 PEX2 PEX7 PHC2 PHF7 PIGN PIK3CA PIK3R1 PIN1 PNRC1 POU3F3
POU3F4 PPP6R3 PRKAB1 PRKCI PRRC1 PSMA5 PSMD13 PTPN2 RAB23 RAD17 RAF1 RBFOX2 RBKS RETNLB RGS4 RHBDL3 RHOQ RHPN1 RIOK1 RIT1 RNASEH2C RND2 RPRD1A RRP7A SCAMP1
SCARB2 SCN9A SEMA3C SEMA6D SEPTIN4 SGCB SGIP1 SH3BP5 SH3GL1 SLC12A4 SLC34A1 SLC39A9 SMAD6 SMAP1 SMG5 SMO SNAP91 SPECC1 SPICE1 SPP1 SRMS SRSF9 STAG1 STIM1 STOML2
SUMO1 SUZ12 SYNGR1 SYNGR2 SYT1 TFAP2B TFR2 THY1 TIMM9 TMED9 TNFSF10 TOP3A TSEN34 TSPAN5 TUBB3 TXNDC9 UBR3 USP33 UTP18 VAPB WNT5A WNT7B WRNIP1 XPC YWHAG
ZDHHC14 ZFHX4 ZFP14 ZIC1 ZNF444 ZNF703

Decreased expression (220):
CDH9, SLC30A4, FLVCR2, CISH, MELTF, INHBC, VPS4A, MPL, HLA-A, NUDCD2, CD86, FAF1, EPHB3, HS3ST3A1, ADH1C, MAL, TENT5A, TMEM214, TSKU, FAM91A1, CD1D, TMEFF1, ESR2, MAGED1, ATP5MF,
KCNC3, MOGS, CMPK1, ABCF3, POLE2, PHF13, PENK, FGF3, SNRPD1, DUSP6, PMPCB, H3C15, IL5RA, ATF1, VAMP7, KRT15, TSPAN9, RPL24, LRRFIP1, COL6A3, AP1M1, INTS9, AMPD3, CDC25A, SIX5,
RYR2, EDN2, CD2, ETV1, DECR1, MAD2L1BP, CASK, CFI, GNL3, MEIS2, TCF25, TIMP1, CDK5R2, PSMA2, GYS1, CDC7, IGF2R, PPP1R21, PACS1, LY75, USP15, ZNF23, NANOG, ACP2, PIGK,
FKBP7, HIVEP1, POU2F2, RBM22, MRPS22, CAB39, IFI35, TRAF1, RBM10, H3C3, EMD, CCNB2, PSMD10, TTC14, CCDC6, GPR65, CYP3A7, ESR1, PAFAH1B3, HINFP, FAM151A, CASC3, MAP3K1, OVGP1, GPANK1,
ARPP19, AOC3, DOCK7, PTGDS, GZMM, SCN3A, COMMD1, RBP4, TOLLIP, SETD1A, SLC60A1, DLK1, ST8SIA4, EIF2AK3, TENT5C, DMGDH, FLNA, MGMT, MTM1, SERPINF1, GARS1, RECQL5, CBX1, CDC5L, EBI3,
SNRPD3, EIF4E, DCTN2, EGLN1, CD2AP, CSTF2, COL4A2, DHRS4, DIO2, SLC16A8, KAT2B, S100A14, POP4, LOX, RPF1, TUBA1C, SNRPB, ALAS2, MIF, ACOX1, DDX3Y, GALE, ABCD1, DCX, FOXK2,
SYCP1, NBN, FKBP10, TEP1, SCRG1, CDC16, ARHGEF28, PITX2, SETD3, GUCA2B, KDM3A, PHLDA3, HOXD10, ZNF354A, GDE1, CACNA1C, AP1G2, STK36, PTRH2, ZDHHC5, NFIX, ATXN7L3B, PHF23, KRR1, DHCR24,
CDCA7, MYOC, TDP2, CEP250, PGS1, COL22A1, KCNJ8, ACBD6, PIP4K2C, KPNB1, DUSP8, INSR, RPGR, NIPSNAP2, RNF166, RBM14, CBX4, TIPRL, CNP, RALA, PLEC, RPS19, CCR8, MSC, RAD21,
ATOX1, SLC9B2, DNAJC17, TM4SF1, SEPTIN11, SEPTIN2, CCND2, FNBP1, F2RL3, NPEPPS, HSPA4L, LRP10, KPNA2, CRYGB, ZBTB16, ITPK1, TRIM11, SNAP23, IL7, CPSF7

Study: GDS2775
Link: http://www.ncbi.nlm.nih.gov/geo/query/acc.cgi?acc=GDS2775
